linc1630 experiment 179
Mus musculus, LncRNA2Target, expression changes after lncRNA knockdown or overexpression

Genes that go up (4):
- Csad (cysteine sulfinic acid decarboxylase)
- Matk (megakaryocyte-associated tyrosine kinase)
- Rasl10b (RAS-like, family 10, member B)
- Uspl1 (ubiquitin specific peptidase like 1)

Genes that go down (34):
- Adgra2 (adhesion G protein-coupled receptor A2)
- Aldh3a2 (aldehyde dehydrogenase family 3, subfamily A2)
- Aqp1 (aquaporin 1)
- Armcx3 (armadillo repeat containing, X-linked 3)
- Asb3 (ankyrin repeat and SOCS box-containing 3)
- Cd109 (CD109 antigen)
- Cnrip1 (cannabinoid receptor interacting protein 1)
- Ctso (cathepsin O)
- Cyp20a1 (cytochrome P450, family 20, subfamily a, polypeptide 1)
- Eef1akmt2 (EEF1A lysine methyltransferase 2)
- Fkrp (fukutin related protein)
- Gpatch1 (G patch domain containing 1)
- Lbh (limb-bud and heart)
- Nudt19 (nudix hydrolase 19)
- Pabpc4 (poly(A) binding protein, cytoplasmic 4)
- Pam (peptidylglycine alpha-amidating monooxygenase)
- Pcdhga9 (protocadherin gamma subfamily A, 9)
- Pcsk9 (proprotein convertase subtilisin/kexin type 9)
- Pgrmc2 (progesterone receptor membrane component 2)
- Pla1a (phospholipase A1 member A)
- Ppp6c (protein phosphatase 6, catalytic subunit)
- Ptprg (protein tyrosine phosphatase receptor type G)
- Rnase4 (ribonuclease, RNase A family 4)
- Serpine2 (serine (or cysteine) peptidase inhibitor, clade E, member 2)
- St3gal1 (ST3 beta-galactoside alpha-2,3-sialyltransferase 1)
- Suox (sulfite oxidase)
- Tmem127 (transmembrane protein 127)
- Tmem203 (transmembrane protein 203)
- Tpgs2 (tubulin polyglutamylase complex subunit 2)
- Twist2 (twist basic helix-loop-helix transcription factor 2)
- Vapb (vesicle-associated membrane protein, associated protein B and C)
- Vps26c (VPS26 endosomal protein sorting factor C)
- Xrcc4 (X-ray repair complementing 4)
- Ypel5 (yippee like 5)
